# CCMI

Organism: Homo sapiens
Source: Enrichr library LINCS L1000 Chem Pert Consensus Sigs
Set type: genes differentially expressed after treatment with a drug or compound
Resource: https://maayanlab.cloud/sigcom-lincs/#/Download

Up-regulated or higher (243):
ABCC4, ABHD4, ABLIM1, ACSL5, ACTA1, AKAP11, ALCAM, ALDH1A2, ALOX5, ANK2, ANKRD11, ANXA3, APEX1, APLP2, APOA1, APOB, APOC3, AREG, ARG2, ASPM, ATP6V1D, ATP6V1G1, BIN1, BRCA1, C7,
CA2, CA3, CACNA1D, CANX, CAP2, CAPN2, CCN2, CDH17, CEACAM5, CENPF, CERS4, CHAD, CHCHD3, CHI3L1, CHI3L2, CHPT1, CHST15, CKM, CKMT2, CLDN3, CLGN, CLN8, CLU, CNOT4, COCH,
COL14A1, COL2A1, CPA3, CPVL, CRISP3, CRLF1, CSF3R, CSRP3, CTSB, CYBB, CYP1B1, CYTL1, DIRAS3, DLK1, DNAJA3, DNM1, DPAGT1, DSG1, DSG2, DTL, E2F2, ECPAS, EEF1D, EIF2S3, EIF3A,
EPHB2, F5, FAM120A, FCN1, FGF13, FGFR1, FILIP1L, FMOD, FOXA2, FOXM1, GAB2, GANAB, GBP1, GBP2, GEM, GINS1, GPC3, GREB1, GUSB, HAND1, HBB, HELLS, ID3, IGFBP5, IKZF1,
ITPR1, KHDRBS3, KLHL41, KLK11, KLK12, KLK6, KLK7, KLK8, KPNA3, KRT23, KRT81, LARP6, LBH, LEF1, LGR5, LIPG, LRIG1, LRRC17, MAP3K5, MATN2, MB, MICU2, MID1IP1, MKI67, MLLT11,
MPHOSPH8, MRPL57, MRPS16, MSLN, MYB, MYBPC1, MYBPC2, MYC, MYH10, MYL2, MYLK, MYOT, NARS2, NBEAL2, NCAPG2, NOD2, NPIPB3, NPY, NR2F2, NUDT9, NUP205, OGN, OPN3, OXA1L, PAK1,
PARP2, PBX3, PCP4, PDIA5, PF4, PLA2G2A, PLXNA2, PNN, PRKCA, PRKDC, PSD4, PTPRE, PXDN, PYGM, RAP1GAP, RAP2A, RBM34, RBM47, RFC5, RMI1, RPIA, RRAGD, RRM1, RWDD1, S100P,
SCML1, SCML2, SDR39U1, SEC31A, SELL, SERHL2, SERINC5, SERPINA1, SERPINA5, SERPINB5, SFRP4, SHMT2, SIRT3, SLC25A37, SLC5A6, SLN, SMC1A, SMC2, SMCO4, SMPX, SORL1, SOX9, SPIN1, SRP9, STAB1,
STAR, STT3A, SUCLA2, TBL1X, TCAP, TCL1A, TECR, TFF3, TGFBI, THBS4, TIMM9, TLE4, TM4SF1, TMED5, TMEM268, TMEM38B, TMEM63A, TNFSF11, TNNC1, TNNI1, TNNT1, TOP2A, TPD52L1, TPM3, TPP1,
TRIM14, TSPAN5, TSPAN8, TTC39A, TTN, UCP2, VEGFA, VLDLR, VPREB1, WNT4, WT1, XPOT, ZBTB18, ZC3H13, ZHX2, ZNF160, ZNF611, ZNF721

Down-regulated or lower (245):
ACAT2, ACKR3, ACKR4, ACVR2A, ADAMDEC1, ADAMTS1, ADIRF, ADORA3, AHNAK2, AHR, ALDH1A3, ALDH7A1, ANGPT1, ANPEP, APOL1, B3GALNT1, B3GNT2, BCL2A1, BEX1, BEX4, BHMT, BHMT2, BTG3, CACNA1A, CAMK2N1,
CARMIL1, CAV1, CAVIN3, CBS, CCL20, CCNG2, CD177, CD34, CD40, CD59, CD83, CEMIP2, CEP70, CES1, CFH, CHGB, CITED2, CKB, CLCA4, CLDN10, CLEC2B, COLEC12, CRELD2, CSTA, CTSK,
CXCL1, CYB5R2, DDB2, DDX3Y, DEFB1, DHRS9, DIP2C, DUSP10, DUSP2, DUSP5, DUSP6, EHD3, EHHADH, EMP1, EMP2, EMX2, ENPP2, EOGT, EPS8, ETHE1, EXOSC4, F8, FADS2, FAP, FAR2,
FDPS, FEZ1, FKBP1B, FST, GABARAPL1, GADD45A, GALNT14, GAS1, GAS6, GGA1, GNG11, GPNMB, GRAMD2B, GREM1, GRIA2, HCLS1, HDAC9, HIP1, HMG20B, HMGCS1, HPGD, HPGDS, HSPA2, HTRA1, IDI1,
IER5, IFITM3, IGFBP3, INA, INSM1, IPO13, IRF6, IVNS1ABP, JMJD6, JPT1, JUNB, KDM5D, KLF10, KLF9, KLHL24, KLRB1, KRT19, KRT5, LAMA3, LAMA4, LASP1, LCN2, LEPR, LGALS1, LIMA1,
LITAF, LPAR6, LPXN, LSS, LYPD3, MAB21L1, MAFF, MAGEA12, MAGEA3, MAGEA6, MAMLD1, MAOA, MAPK1IP1L, MDFIC, MEF2A, MFAP2, MFAP5, MGST3, MLF1, MMP1, MMP2, MT1E, MT1F, MT1G, MT1M,
NAT1, NAV3, NDRG1, NFKBIE, NPRL2, NPTX1, NR4A2, NR4A3, NREP, PARVA, PARVB, PDE4D, PFKL, PIK3C2B, PIP, PIP5K1C, PITPNC1, PLCB1, PLEKHF2, PLK2, PLTP, PMP22, POLR2L, POSTN, PPM1D,
PPP1R15A, PPP1R3C, PRAME, PRKACB, PRUNE2, PTGER4, PTGS2, RAMP1, RCAN2, RGS1, RGS2, RHOB, RHOBTB1, RPS4Y1, RPS5, RPS6KA2, RUNX3, S100A8, S100A9, S100B, SCYL2, SDC2, SELENBP1, SEMA4C, SERPINB2,
SERPINB6, SERPINF1, SERPINI1, SESN1, SFN, SGK1, SGPP1, SHROOM2, SIGIRR, SLA, SLC1A1, SLC1A3, SLC25A1, SNAP25, SNX11, SOCS5, ST18, STMN2, SUGCT, SULF1, SYT1, TAGLN3, TFEC, TGFA, THBS1,
THBS2, TIMP3, TKTL1, TMEM47, TOX3, TPM4, TRAF4, TRAPPC3, TRIB2, TSPO, TUBA1A, TUBB2A, TUFT1, VPS37B, WFDC1, XCL1, XYLT1, ZEB2, ZIC1, ZNF394
